Organism: Homo sapiens
Source: Harmonizome dataset LINCS L1000 CMAP Signatures of Differentially Expressed Genes for Small Molecules
Set type: small molecule perturbation
Association: gene-small molecule associations by differential expression of gene following small molecule perturbation
Measurement: gene expression by L1000 assay

Increased expression (22):
ANPEP, CAST, CFI, COL10A1, GREM1, GSTM3, H1-2, H2BC8, HP, HSD17B11, IL17RB, ITM2C, LTF, MMP1, MT1E, MT1F, PCK1, RGCC, RNASE1, RPS4Y1, THY1, TP53I3

Decreased expression (7):
FAM30A HCAR3 HMGA2 LIPA LUM PROM1 PTCH1

Gene set: BRD-K59369769_N-(4-(4-(3-methyl-1H-pyrazol-5-ylamino)-6-(4-methylpiperazin-1-yl)pyrimidin-2-ylthio)phenyl)cyclopropanecarboxamide VX-680_PC3_24.0_h_10.0_um
